Organism: Homo sapiens
Source: Harmonizome dataset Tahoe Therapeutics Tahoe 100M Perturbation Atlas
Set type: drug perturbation
Association: gene-drug perturbation associations by differential expression of gene following drug perturbation
Measurement: gene expression by RNA-seq

Increased expression (100):
- AKAP12 (A-kinase anchoring protein 12)
- HSP90AB1 (heat shock protein 90 alpha family class B member 1)
- TXNRD1 (thioredoxin reductase 1)
- TPM3 (tropomyosin 3)
- ERRFI1 (ERBB receptor feedback inhibitor 1)
- YBX3 (Y-box binding protein 3)
- KTN1 (kinectin 1)
- PABPC1 (poly(A) binding protein cytoplasmic 1)
- HSP90AA1 (heat shock protein 90 alpha family class A member 1)
- HSP90B1 (heat shock protein 90 beta family member 1)
- CSDE1 (cold shock domain containing E1)
- PRKDC (protein kinase, DNA-activated, catalytic subunit)
- NPM1 (nucleophosmin 1)
- KPNA4 (karyopherin subunit alpha 4)
- LRPPRC (leucine rich pentatricopeptide repeat containing)
- NIPBL (NIPBL cohesin loading factor)
- HERC4 (HECT and RLD domain containing E3 ubiquitin protein ligase 4)
- HSPD1 (heat shock protein family D (Hsp60) member 1)
- YWHAZ (tyrosine 3-monooxygenase/tryptophan 5-monooxygenase activation protein zeta)
- EEF1A1 (eukaryotic translation elongation factor 1 alpha 1)
- SYNE2 (spectrin repeat containing nuclear envelope protein 2)
- TFPI2 (tissue factor pathway inhibitor 2)
- COPA (coat protein complex I subunit alpha)
- GRAMD1B (GRAM domain containing 1B)
- EIF4G3 (eukaryotic translation initiation factor 4 gamma 3)
- JMJD1C (jumonji domain containing 1C)
- GOLGB1 (golgin B1)
- IPO7 (importin 7)
- HNRNPU (heterogeneous nuclear ribonucleoprotein U)
- HIVEP2 (HIVEP zinc finger 2)
- XPO1 (exportin 1)
- CTNNA1 (catenin alpha 1)
- CALM2 (calmodulin 2)
- EIF2AK2 (eukaryotic translation initiation factor 2 alpha kinase 2)
- ZFAND3 (zinc finger AN1-type containing 3)
- CLTC (clathrin heavy chain)
- NFAT5 (nuclear factor of activated T cells 5)
- SPAG9 (sperm associated antigen 9)
- GNAI3 (G protein subunit alpha i3)
- CANX (calnexin)
- DNAJC5 (DnaJ heat shock protein family (Hsp40) member C5)
- VMP1 (vacuole membrane protein 1)
- AHNAK (AHNAK nucleoprotein)
- ENO1 (enolase 1)
- CSNK1A1 (casein kinase 1 alpha 1)
- CRY1 (cryptochrome circadian regulator 1)
- NF1 (neurofibromin 1)
- PTPN11 (protein tyrosine phosphatase non-receptor type 11)
- PTGES3 (prostaglandin E synthase 3)
- ITGA2 (integrin subunit alpha 2)
- PPP6R3 (protein phosphatase 6 regulatory subunit 3)
- HNRNPA2B1 (heterogeneous nuclear ribonucleoprotein A2/B1)
- SMCHD1 (structural maintenance of chromosomes flexible hinge domain containing 1)
- IL6ST (interleukin 6 cytokine family signal transducer)
- REL (REL proto-oncogene, NF-kB subunit)
- TNPO1 (transportin 1)
- RBM39 (RNA binding motif protein 39)
- SLC2A3 (solute carrier family 2 member 3)
- DST (dystonin)
- ELL2 (elongation factor for RNA polymerase II 2)
- ARIH1 (ariadne RBR E3 ubiquitin protein ligase 1)
- PREPL (prolyl endopeptidase like)
- ADAR (adenosine deaminase RNA specific)
- PHF20 (PHD finger protein 20)
- CCND2 (cyclin D2)
- FOS (Fos proto-oncogene, AP-1 transcription factor subunit)
- TIPARP (TCDD inducible poly(ADP-ribose) polymerase)
- CRIM1 (cysteine rich transmembrane BMP regulator 1)
- TRIO (trio Rho guanine nucleotide exchange factor)
- MKI67 (marker of proliferation Ki-67)
- STAG2 (STAG2 cohesin complex component)
- CCT2 (chaperonin containing TCP1 subunit 2)
- DDX5 (DEAD-box helicase 5)
- SMURF2 (SMAD specific E3 ubiquitin protein ligase 2)
- SFPQ (splicing factor proline and glutamine rich)
- TOP2A (DNA topoisomerase II alpha)
- ACTR2 (actin related protein 2)
- KIF5B (kinesin family member 5B)
- SEC31A (SEC31 homolog A, COPII component)
- EXOC6B (exocyst complex component 6B)
- SNAP25 (synaptosome associated protein 25)
- YAP1 (Yes1 associated transcriptional regulator)
- EIF4B (eukaryotic translation initiation factor 4B)
- NUP153 (nucleoporin 153)
- ANXA5 (annexin A5)
- SF3B1 (splicing factor 3b subunit 1)
- SUPT16H (SPT16 homolog, facilitates chromatin remodeling subunit)
- IGF2BP3 (insulin like growth factor 2 mRNA binding protein 3)
- TASOR2 (transcription activation suppressor family member 2)
- MORF4L2 (mortality factor 4 like 2)
- BRAF (B-Raf proto-oncogene, serine/threonine kinase)
- TEAD1 (TEA domain transcription factor 1)
- STAT1 (signal transducer and activator of transcription 1)
- PAFAH1B1 (platelet activating factor acetylhydrolase 1b regulatory subunit 1)
- EIF3A (eukaryotic translation initiation factor 3 subunit A)
- CHD4 (chromodomain helicase DNA binding protein 4)
- AKIRIN1 (akirin 1)
- ATP1B3 (ATPase Na+/K+ transporting subunit beta 3)
- DEK (DEK proto-oncogene)
- ADAM17 (ADAM metallopeptidase domain 17)

Decreased expression (100):
GAPDH ITPR2 TMSB10 RPL35A MCL1 RPS3 RPL37A MT2A IMMP2L THSD4 RYR3 TPT1 RPL9 MTHFD1L EGR1 HLA-B SHANK2 RPS12 RPL31 RPS29 HMGA2 RPL26 TANC2 RPL11 WSB1
RAD51B RPS10 SCD KCNMA1 RPS27A RIMS2 PRELID2 RPS19 NTSR1 RPS24 FTL RPL36 PITPNC1 RPL13A PFN1 RPL8 FLNA RPS15 TM4SF1 PHLDB2 RPS23 KDM4B RPLP2 IER3 NABP1
RPS21 EGFR RPS13 FMN1 STYK1 IGF2 RPS6 WWTR1 EEF2 RPL19 RPL28 NEK10 S100A11 NDRG1 CUX1 RPS11 NCOA7 PARD3 HLA-A ATXN1 ZBTB20 ATG7 ZCCHC7 TBC1D22A COX4I1
PTMA HSPA5 RPL38 POTEF ANGPTL4 SUMF1 ITSN1 HNRNPH1 IFI6 RPS25 VDAC1 CACNA1A SLC8A1 S100A10 EEF1D RYK RPL23 RPS8 MYL12A TRMT11 ZRANB3 RPL36A PLEC RPL30 RPL27

Set: MK-8353_NCI-H23
MK-8353 perturbation in NCI-H23 cell line (Tahoe Therapeutics)
